Organism: Homo sapiens
Source: Harmonizome dataset CMAP Signatures of Differentially Expressed Genes for Small Molecules
Set type: small molecule perturbation
Association: gene-small molecule associations by differential expression of gene following small molecule perturbation
Measurement: gene expression by microarray

Increased expression (99):
- ACVR1B (activin A receptor type 1B)
- ALK (ALK receptor tyrosine kinase)
- ALS2CL (ALS2 C-terminal like)
- ANO10 (anoctamin 10)
- APOC1 (apolipoprotein C1)
- APPL2 (adaptor protein, phosphotyrosine interacting with PH domain and leucine zipper 2)
- ARFRP1 (ARF related protein 1)
- ART1 (ADP-ribosyltransferase 1)
- ATOSB (atos homolog B)
- BAZ1B (bromodomain adjacent to zinc finger domain 1B)
- BMP1 (bone morphogenetic protein 1)
- BMP7 (bone morphogenetic protein 7)
- CA5BP1 (carbonic anhydrase 5B pseudogene 1)
- CCDC71 (coiled-coil domain containing 71)
- CCS (copper chaperone for superoxide dismutase)
- CDC42BPA (CDC42 binding protein kinase alpha)
- CDH8 (cadherin 8)
- COA7 (cytochrome c oxidase assembly factor 7)
- CXCR3 (C-X-C motif chemokine receptor 3)
- DEAF1 (DEAF1 transcription factor)
- DHRS11 (dehydrogenase/reductase 11)
- DMTN (dematin actin binding protein)
- DSTYK (dual serine/threonine and tyrosine protein kinase)
- EFEMP2 (EGF-like fibulin extracellular matrix protein 2)
- GARRE1 (granule associated Rac and RHOG effector 1)
- GOLGA1 (golgin A1)
- GPR3 (G protein-coupled receptor 3)
- HAAO (3-hydroxyanthranilate 3,4-dioxygenase)
- HCFC1R1 (host cell factor C1 regulator 1)
- HDAC7 (histone deacetylase 7)
- HIGD2A (HIG1 hypoxia inducible domain family member 2A)
- HK2 (hexokinase 2)
- HSPA4 (heat shock protein family A (Hsp70) member 4)
- IDH3G (isocitrate dehydrogenase (NAD(+)) 3 non-catalytic subunit gamma)
- ITGB4 (integrin subunit beta 4)
- IZUMO4 (IZUMO family member 4)
- JAG2 (jagged canonical Notch ligand 2)
- JUP (junction plakoglobin)
- KCNAB2 (potassium voltage-gated channel subfamily A regulatory beta subunit 2)
- KCNQ1 (potassium voltage-gated channel subfamily Q member 1)
- KRIT1 (KRIT1 ankyrin repeat containing)
- LIPG (lipase G, endothelial type)
- LPAR1 (lysophosphatidic acid receptor 1)
- MAN1A1 (mannosidase alpha class 1A member 1)
- MAP3K1 (mitogen-activated protein kinase kinase kinase 1)
- MAP4 (microtubule associated protein 4)
- MAPK7 (mitogen-activated protein kinase 7)
- MAX (MYC associated transcriptional regulator X)
- MYOF (myoferlin)
- NCOA1 (nuclear receptor coactivator 1)
- NCR2 (natural cytotoxicity triggering receptor 2)
- NCS1 (neuronal calcium sensor 1)
- NEBL (nebulette)
- NECTIN2 (nectin cell adhesion molecule 2)
- NQO1 (NAD(P)H quinone dehydrogenase 1)
- NR1H2 (nuclear receptor subfamily 1 group H member 2)
- NR2F2 (nuclear receptor subfamily 2 group F member 2)
- NRP1 (neuropilin 1)
- OGFR (opioid growth factor receptor)
- PBXIP1 (PBX homeobox interacting protein 1)
- PCSK6 (proprotein convertase subtilisin/kexin type 6)
- PDP1 (pyruvate dehydrogenase phosphatase catalytic subunit 1)
- PHACTR1 (phosphatase and actin regulator 1)
- PHTF2 (putative homeodomain transcription factor 2)
- PKD1 (polycystin 1, transient receptor potential channel interacting)
- POFUT1 (protein O-fucosyltransferase 1)
- PQBP1 (polyglutamine binding protein 1)
- PRKAR2A (protein kinase cAMP-dependent type II regulatory subunit alpha)
- PRPF6 (pre-mRNA processing factor 6)
- RAB13 (RAB13, member RAS oncogene family)
- RAC3 (Rac family small GTPase 3)
- RAP1GAP (RAP1 GTPase activating protein)
- REST (RE1 silencing transcription factor)
- RIPOR1 (RHO family interacting cell polarization regulator 1)
- RPL10 (ribosomal protein L10)
- RUNX1 (RUNX family transcription factor 1)
- SEC14L1 (SEC14 like lipid binding 1)
- SGSM3 (small G protein signaling modulator 3)
- SMC3 (structural maintenance of chromosomes 3)
- SOX15 (SRY-box transcription factor 15)
- SPN (sialophorin)
- SYNE1 (spectrin repeat containing nuclear envelope protein 1)
- TAPBP (TAP binding protein)
- TAT (tyrosine aminotransferase)
- TBC1D17 (TBC1 domain family member 17)
- TBL1X (transducin beta like 1 X-linked)
- TECPR2 (tectonin beta-propeller repeat containing 2)
- TGM5 (transglutaminase 5)
- TNNT1 (troponin T1, slow skeletal type)
- USP22 (ubiquitin specific peptidase 22)
- USP5 (ubiquitin specific peptidase 5)
- VAMP1 (vesicle associated membrane protein 1)
- VARS1 (valyl-tRNA synthetase 1)
- WDR76 (WD repeat domain 76)
- ZNF324 (zinc finger protein 324)
- ZNF345 (zinc finger protein 345)
- ZNF710 (zinc finger protein 710)
- ZNF783 (zinc finger protein 783)
- ZNF816 (zinc finger protein 816)

Decreased expression (99):
A1CF, ADGRA3, AHCTF1, ANXA3, APH1B, ASTE1, C5AR1, CCZ1B, CIAO3, CLDN15, CLK1, COG7, COL9A2, CPNE7, CRY1, CSF1R, CYP2R1, DGAT1, DHRS9, DHX35, ETAA1, FAAP24, FAM184A, FAM204A, FBXL12,
FCHO1, FICD, FKBP9, FMNL1, GNB1L, GPR65, GPR85, GTF2I, GUSBP3, H2BC10, H4C11, HCAR3, IFI44L, IL18, KCNMB1, KDM8, KIF13B, LAIR2, LOC157562, MANEA, MINDY1, MOGS, MRGBP, MTERF1, MUM1,
MYL12B, NME3, NPIPB3, OR7E47P, PARG, PARPBP, PCYT2, PDGFD, PFAS, PGAP6, PIP4K2C, PJA1, POMZP3, PROCR, QTRT1, RAB17, REEP4, RIGI, RNF141, RNPEPL1, RPS6KA4, SCAMP3, SNHG20, SNHG3, SNRPN,
SOHLH2, SPRING1, SREBF1, TBX19, TCTN1, TGFBR3, THEM6, TIMM50, TMA16, TMEM209, TMEM242, TRIM9, TTI2, TTPAL, UBQLN4, UNKL, WDR19, WT1-AS, XAF1, ZFTA, ZNF443, ZNF675, ZNF85, ZNF862

Set: naproxen-1869
